# CPC006 PC3 6H-BRD-K66792149-11.1

Organism: Homo sapiens
Source: Enrichr library LINCS L1000 Chem Pert
Set type: genes differentially expressed after treatment with a drug or compound
Resource: https://clue.io/

Up-regulated or higher (25):
- NRG1 (neuregulin 1)
- IDUA (alpha-L-iduronidase)
- B9D2 (B9 domain containing 2)
- MSX1 (msh homeobox 1)
- LSM14A (LSM14A mRNA processing body assembly factor)
- SGF29 (SAGA complex associated factor 29)
- NEMP1 (nuclear envelope integral membrane protein 1)
- ID4 (inhibitor of DNA binding 4)
- KBTBD11 (kelch repeat and BTB domain containing 11)
- CDC14B (cell division cycle 14B)
- CDC14A (cell division cycle 14A)
- DYNC1LI2 (dynein cytoplasmic 1 light intermediate chain 2)
- IL16 (interleukin 16)
- IFNGR1 (interferon gamma receptor 1)
- ATP2A3 (ATPase sarcoplasmic/endoplasmic reticulum Ca2+ transporting 3)
- MAPKBP1 (mitogen-activated protein kinase binding protein 1)
- TNFRSF11B (TNF receptor superfamily member 11b)
- ZNF407 (zinc finger protein 407)
- ALDH18A1 (aldehyde dehydrogenase 18 family member A1)
- HLA-DRA (major histocompatibility complex, class II, DR alpha)
- TMEM230 (transmembrane protein 230)
- CCL17 (C-C motif chemokine ligand 17)
- LAMP2 (lysosome associated membrane protein 2)
- KLHL26 (kelch like family member 26)
- CUL9 (cullin 9)

Down-regulated or lower (34):
- AKR1A1 (aldo-keto reductase family 1 member A1)
- AKR1C1 (aldo-keto reductase family 1 member C1)
- ARL3 (ARF like GTPase 3)
- ASB1 (ankyrin repeat and SOCS box containing 1)
- AURKA (aurora kinase A)
- CALCRL (calcitonin receptor like receptor)
- CAST (calpastatin)
- CCL18 (C-C motif chemokine ligand 18)
- CCND3 (cyclin D3)
- CD164 (CD164 molecule)
- CD86 (CD86 molecule)
- DAXX (death domain associated protein)
- DKK3 (dickkopf Wnt signaling pathway inhibitor 3)
- DLEC1 (DLEC1 cilia and flagella associated protein)
- EIF3G (eukaryotic translation initiation factor 3 subunit G)
- EPHA3 (EPH receptor A3)
- EPS8L2 (EPS8 signaling adaptor L2)
- ESR1 (estrogen receptor 1)
- FOXG1 (forkhead box G1)
- HFE (homeostatic iron regulator)
- HROB (homologous recombination factor with OB-fold)
- KNG1 (kininogen 1)
- LPGAT1 (lysophosphatidylglycerol acyltransferase 1)
- MAP2K2 (mitogen-activated protein kinase kinase 2)
- MAPKAPK2 (MAPK activated protein kinase 2)
- MELK (maternal embryonic leucine zipper kinase)
- MTMR7 (myotubularin related protein 7)
- NCR3 (natural cytotoxicity triggering receptor 3)
- OXCT1 (3-oxoacid CoA-transferase 1)
- PCM1 (pericentriolar material 1)
- SPAG7 (sperm associated antigen 7)
- STAT5B (signal transducer and activator of transcription 5B)
- ZNF821 (zinc finger protein 821)
- ZNF83 (zinc finger protein 83)
